Organism: Homo sapiens
Source: Harmonizome dataset CMAP Signatures of Differentially Expressed Genes for Small Molecules
Set type: small molecule perturbation
Association: gene-small molecule associations by differential expression of gene following small molecule perturbation
Measurement: gene expression by microarray

Increased expression (98):
TNFRSF25, TREX1, INSIG1, TAF9B, CAPN2, VAMP4, CUL7, CCP110, TADA2A, NNT, SS18, KLK10, BCL2L2, FZR1, ABR, CCNG2, MBNL1, GPR17, C2orf68, ZKSCAN5, CCL20, CIRBP, FANCF, GLG1, SLC33A1,
PHLDA1, ITGA2, CD47, HP1BP3, BABAM2, MTAP, SMARCA2, FHL1, MATN3, TTF2, LPIN2, TUBA3C, ZNF551, ZNF609, PBXIP1, UTRN, NCOA3, DLX2, ABCC3, LMAN1, MYL12A, DBT, LOC644450, INPP5K, PTPN11,
BCL11A, KDM6A, WWC2, CTH, PATZ1, KCTD7, CA12, GPR137, AXIN1, BRIX1, GUSBP3, DAZAP2, LARS2, CTBS, CDC5L, MFN1, ULK1, TOGARAM1, PTPRR, DTX2, SOCS6, RBL2, CDC37L1, TFPI, HNMT,
SLC9A8, ACYP1, TRIO, CDYL, RAD52, ACYP2, IFI16, MED6, ATXN1, PLA2G4A, ZNF358, ASPH, MT1F, KDELR1, AGFG2, CCDC88A, NFYA, C6orf62, ZFYVE9, SGPP1, ZFYVE16, WDR1, SLC2A10

Decreased expression (99):
ACBD4 ACTR3B ADPRM ALDH2 ALG12 ARHGEF1 ATOSB BDH1 CADPS2 CCNJ CHST2 CIDEC CMKLR2 COG7 COQ4 CPEB1 CTSF CWF19L1 CYP26B1 CYP27A1 DEAF1 DLL3 DMBT1 DNMBP DRC8
EFNB1 EPHX2 ERN2 FAM53B FANCE GAL3ST4 GLS2 GMEB1 GPRASP3 GPX2 H3C2 HDAC7 HLX HOXA1 HYAL3 IGFLR1 IL1RAPL2 INF2 INPPL1 KDM5C KIFC3 KIRREL1 LIMS2 LPAR6 LYPD1
LZTS3 MAN2B2 MAP6D1 MON1B MRPL17 MYLIP NPR3 PAQR4 PAQR6 PARP3 PCBP4 PDGFRL POLH PTTG3P RAD54L2 RIN1 RNF2 RPGR RPS6KA2 SAMD9 SCAI SCARA3 SDC3 SLC2A8 SLC35C1
SLC35F6 SLC37A1 SMPD2 SREBF1 SULT2B1 SYT17 TBC1D12 TCTN2 TEDC2 TM7SF2 TPRA1 TRPM4 TUT1 UNC119 UQCRC1 USP19 WDR33 WNT5B ZBTB22 ZFP30 ZNF205 ZNF408 ZNF574 ZNF747

Set: diphenhydramine-1830
